Organism: Homo sapiens
Source: Harmonizome dataset CM4AI KOLF21J CRISPRi Gene Perturbation Atlas
Set type: gene perturbation
Association: gene-gene perturbation associations by differential expression of gene A following perturbation of gene B
Measurement: gene expression by RNA-seq

Increased expression (256):
LITAFD, CYP2C18, TMOD4, ATP13A5, PRB2, PRM1, ALOXE3, GH2, SLFN12L, GALNT5, CD68, KCNA2, IL27, LY6G6C, ZBBX, CELA2A, SERPINA11, GBX2, LAMB4, METTL24, SIGLEC9, MFAP5, NUGGC, USP26, SLC6A1,
GPR26, KLRK1, ENTHD1, CEP295NL, FOXR1, GJB3, BSND, ADGRE3, CXorf65, CELA3A, DCAF4L1, OR2AG1, C2orf78, CPB1, LVRN, FAM9B, KIAA1755, STAP1, SGCG, TPRX1, PRSS21, FAM81B, NLRP11, KCNU1, TNFSF4,
MAS1, DLX4, ANKK1, GNG13, LBX2, TBATA, BHMT2, TAS2R13, HMX3, RNF39, CLEC5A, MYBPHL, CFAP97D2, MGAT4D, ACER1, ASB11, WDR64, ARMCX5-GPRASP2, UGT2B7, COXFA4L2, GATA2, CCDC43, ROPN1, SOHLH1, UNC93A,
H3C3, CFAP107, DNAAF6, CFAP97D1, DYNLT4, JAML, H3-5, TLE7, CES4A, PLG, MMD2, TMEM119, C10orf67, MAG, TNFRSF14, WDR38, OR2A5, LOC390937, CCDC116, FAM187B, COL20A1, CD274, GOLGA7B, IL6, ZAR1L,
OOSP1, IL1RN, C7, CDKN2C, RASAL3, KCNT1, GDF10, TFEC, NHLRC4, LURAP1L, MYOZ2, PLA2G4D, SLC32A1, C11orf16, TREH, CLEC4D, MAMLD1, IL36R, POU2AF1, ENTPD3, LMOD2, TAS2R50, SCML4, QNG1, HS3ST6,
PMP2, OR56A3, CEBPE, CSTA, EBLN1, EFCAB3, UBQLNL, KCNS1, TEKT1, HELT, RBBP8NL, LGALS12, MYADML2, NAT2, SERPINB3, WNT2, SFTA2, DRC1, ZNF831, QRFP, LHX5, UBXN10, CHI3L2, SLC22A24, CATIP,
SST, CHRNA6, FGR, DLX2, PRSS33, TAGAP, PHACTR3, CLCA2, TEX36, PRSS57, C10orf90, TOPAZ1, AGR3, CD8A, DBX2, CSF3R, SUN3, CIB4, SLITRK6, SLX1A, SNTN, C8orf48, ANXA8L1, VCAM1, GALNT15,
GREM1, HSF4, CHIA, TMEM150B, KCNK16, ZPLD1, CMTM5, NUP93, GMPPB, FKBP6, LGALS9, PIGG, B2M, PRKD1, GUCA1B, AKT2, USP7, SPAG4, ZNF136, HGD, ZNF436, LDHD, DNAAF3, SOX12, SNAP25,
FAR2, PIGU, CEBPZOS, LAMA2, DUSP11, EXPH5, TIA1, SORCS3, AP4M1, THAP2, LRRC47, LDB2, PGM3, SNX21, COA3, PLRG1, ACSS2, GPANK1, LOC105378220, DYDC2, TAC3, STX1A, CBFA2T2, OR2F1, CLCNKA,
NRIP2, APOB, GPER1, NUP160, TRAM1L1, STARD6, TBC1D3L, CYP27B1, CCDC178, KLHDC8A, NHSL1, DPCD, CLVS2, DBI, PCDHB2, SOX5, CMPK2, KLF15, MSL3, DDX39A, PPP1R13L, SPINDOC, MRM2, TRDN, DIS3,
ZNF713, BTN3A1, FUS, CBX5, AKAP10, SCAMP3

Decreased expression (109):
- TTPA (alpha tocopherol transfer protein)
- PLPP4 (phospholipid phosphatase 4)
- UNC13C (unc-13 homolog C)
- FAM43B (family with sequence similarity 43 member B)
- MAP6 (microtubule associated protein 6)
- CPSF6 (cleavage and polyadenylation specific factor 6)
- CCDC33 (coiled-coil domain containing 33)
- NUDT18 (nudix hydrolase 18)
- LARP7 (La ribonucleoprotein 7, transcriptional regulator)
- HTR3E (5-hydroxytryptamine receptor 3E)
- KLLN (killin, p53 regulated DNA replication inhibitor)
- ETV2 (ETS variant transcription factor 2)
- AHSG (alpha 2-HS glycoprotein)
- TGM1 (transglutaminase 1)
- TRPM5 (transient receptor potential cation channel subfamily M member 5)
- PCDHGB5 (protocadherin gamma subfamily B, 5)
- CTXND1 (cortexin domain containing 1)
- ABCG4 (ATP binding cassette subfamily G member 4)
- FLACC1 (flagellum associated containing coiled-coil domains 1)
- RACK1 (receptor for activated C kinase 1)
- DLK1 (delta like non-canonical Notch ligand 1)
- PABPC1L2B (poly(A) binding protein cytoplasmic 1 like 2B)
- DPF3 (double PHD fingers 3)
- NTRK2 (neurotrophic receptor tyrosine kinase 2)
- SLC46A2 (solute carrier family 46 member 2)
- DIS3L (DIS3 like exosome 3'-5' exoribonuclease)
- CSTL1 (cystatin like 1)
- SLC9C2 (solute carrier family 9 member C2 (putative))
- SPG7 (SPG7 matrix AAA peptidase subunit, paraplegin)
- DRD3 (dopamine receptor D3)
- KLK14 (kallikrein related peptidase 14)
- ARR3 (arrestin 3)
- HSPA1L (heat shock protein family A (Hsp70) member 1 like)
- ANKRD55 (ankyrin repeat domain 55)
- SVOP (SV2 related protein)
- NPFFR1 (neuropeptide FF receptor 1)
- OAZ3 (ornithine decarboxylase antizyme 3)
- MED11 (mediator complex subunit 11)
- ANP32B (acidic nuclear phosphoprotein 32 family member B)
- CSNK2A2 (casein kinase 2 alpha 2)
- TRAF1 (TNF receptor associated factor 1)
- ZNF763 (zinc finger protein 763)
- RPS8 (ribosomal protein S8)
- PGGT1B (protein geranylgeranyltransferase type I subunit beta)
- PANX2 (pannexin 2)
- SHC2 (SHC adaptor protein 2)
- GRIN2D (glutamate ionotropic receptor NMDA type subunit 2D)
- GADD45B (growth arrest and DNA damage inducible beta)
- LHFPL5 (LHFPL tetraspan subfamily member 5)
- MIEF2 (mitochondrial elongation factor 2)
- DSTN (destrin, actin depolymerizing factor)
- NEDD8 (NEDD8 ubiquitin like modifier)
- CNBD1 (cyclic nucleotide binding domain containing 1)
- MRPS14 (mitochondrial ribosomal protein S14)
- COL2A1 (collagen type II alpha 1 chain)
- CTTN (cortactin)
- TMEM68 (transmembrane protein 68)
- ATAD5 (ATPase family AAA domain containing 5)
- COL16A1 (collagen type XVI alpha 1 chain)
- WASHC5 (WASH complex subunit 5)
- LRRC8E (leucine rich repeat containing 8 VRAC subunit E)
- NECTIN2 (nectin cell adhesion molecule 2)
- KCMF1 (potassium channel modulatory factor 1)
- GNRH1 (gonadotropin releasing hormone 1)
- CPO (carboxypeptidase O)
- PTGDS (prostaglandin D2 synthase)
- DNAH8 (dynein axonemal heavy chain 8)
- CFAP100 (cilia and flagella associated protein 100)
- NTPCR (nucleoside-triphosphatase, cancer-related)
- CHAC1 (ChaC glutathione specific gamma-glutamylcyclotransferase 1)
- BGLAP (bone gamma-carboxyglutamate protein)
- PKD2L2 (polycystin 2 like 2, transient receptor potential cation channel)
- ZNF552 (zinc finger protein 552)
- ZBTB3 (zinc finger and BTB domain containing 3)
- MECP2 (methyl-CpG binding protein 2)
- PLEKHD1 (pleckstrin homology and coiled-coil domain containing D1)
- CARD14 (caspase recruitment domain family member 14)
- INSL6 (insulin like 6)
- HESX1 (HESX homeobox 1)
- ADAMTS4 (ADAM metallopeptidase with thrombospondin type 1 motif 4)
- AOC2 (amine oxidase copper containing 2)
- E2F6 (E2F transcription factor 6)
- CEP19 (centrosomal protein 19)
- GLO1 (glyoxalase I)
- NETO1 (neuropilin and tolloid like 1)
- RAB27A (RAB27A, member RAS oncogene family)
- TXNDC17 (thioredoxin domain containing 17)
- LNP1 (leukemia NUP98 fusion partner 1)
- DCPS (decapping enzyme, scavenger)
- FAM13C (family with sequence similarity 13 member C)
- ZNF667 (zinc finger protein 667)
- MYO3B (myosin IIIB)
- OCA2 (OCA2 melanosomal transmembrane protein)
- SV2C (synaptic vesicle glycoprotein 2C)
- JUN (Jun proto-oncogene, AP-1 transcription factor subunit)
- ZNF524 (zinc finger protein 524)
- RNF19B (ring finger protein 19B)
- KSR2 (kinase suppressor of ras 2)
- FDXACB1 (ferredoxin-fold anticodon binding domain containing 1)
- TMEM145 (transmembrane protein 145)
- CRLF3 (cytokine receptor like factor 3)
- DAG1 (dystroglycan 1)
- EXOC8 (exocyst complex component 8)
- MED13L (mediator complex subunit 13L)
- PLAC8L1 (PLAC8 like 1)
- PDIA5 (protein disulfide isomerase family A member 5)
- LUC7L (LUC7 like)
- FAM117B (family with sequence similarity 117 member B)
- ATM (ATM serine/threonine kinase)

Gene list: DNASE1L3
deoxyribonuclease 1 like 3 (NCBI Entrez Gene Database, 1776)
